# GSE149264,GSE149267_9_v_3_trp53_mouse

Organism: Mus musculus (genes given as human orthologs)
Source: Harmonizome dataset RummaGEO Gene Perturbation Signatures
Set type: gene perturbation
Association: gene-gene perturbation associations by differential expression of genes across RNA-seq samples from NCBI GEO
Measurement: gene expression by RNA-seq

wt early 2 cell rep embryo tag mouse vs trp53 ko egg ii mouse (RummaGEO, )

Increased expression (1329):
LAPTM4A, BBS5, WDR12, INTS9, SH3KBP1, PARP12, SLC7A1, ATP2C1, BBS2, CUL5, PPP1R35, PLBD2, ARID5B, FAM76B, ERN1, GLI2, RP9, FBXO42, PTPN2, CABIN1, UNC13C, TUBGCP5, MSL1, GNPDA2, KIF18A,
LTC4S, VIRMA, UBP1, PTPRE, NPC1, PDAP1, RDH12, HSPA4, TMEM237, KLHL29, BRWD1, LARP4B, IGF2BP2, CABLES2, PLXDC2, CFAP36, DGCR2, TPD52L2, ACVR2A, SLC20A2, NR3C1, IFRD1, PELI1, APPL1, PDHB,
RHBDF2, NELFB, CSAD, ZCRB1, MTOR, ARCN1, FAM204A, SNRPD1, COPRS, UHRF1, TOR1AIP1, VPS36, PKMYT1, TTLL10, SLC25A3, TUBAL3, TXNDC5, ZFAND2A, SDF2, SLC9A4, FBXL6, SLC43A3, ECPAS, PCGF1, COX7A2,
MIF, MED23, SERBP1, TEX30, MIF4GD, BAZ1A, MPHOSPH10, SLC9B1, TMTC3, CTNNA1, CCNY, MAGI3, CASK, SLC26A1, SRRM1, SRPRA, EFNA5, PPP2R5A, NXT1, CA8, ANKLE2, ETNK1, CDC37L1, SMG6, MTMR4,
CCDC174, ZC3H7A, DGUOK, MRPL21, RPGRIP1L, DSE, C2orf69, UBFD1, SLC22A23, PADI6, MOB2, PINX1, NOP58, EIF4G3, MGAT4D, API5, SLC30A1, WDR70, LSR, HS2ST1, GTF2A1L, SYNJ1, NR2C1, SDC1, SMC1A,
VPS26C, NFXL1, SEMA3D, NAA30, SLC16A10, C6orf15, FANCM, PHAX, NAA35, KIAA1143, PNPT1, SNX13, SMUG1, ZNF664, DCTD, C2orf76, NAP1L3, TGFB1I1, RSRP1, AK4, BIRC6, RNPEP, TRMT11, AKAP13, EFCAB11,
SPDL1, GALNT1, PYROXD1, TET3, PPFIBP1, ATP11A, PCBD1, RCOR1, MLXIPL, ARMC8, PSMD4, TMEM131, NBEAL1, NUDT6, ZXDC, NDUFB6, RIF1, SECISBP2L, GRN, KDM6B, JAGN1, SPCS2, WNK2, CNTN2, PDCD6,
DOT1L, PPIP5K2, XK, NEO1, ABHD6, TMEM131L, DPPA3, COBLL1, FAM8A1, ATG5, UBLCP1, FBXO3, RBM22, CNOT7, BOD1L1, MDM2, SATL1, CFAP20DC, SLC75A1, PACSIN2, DDX46, PLEKHM2, JKAMP, INTS14, KLHL28,
LIG4, DIRAS2, UGCG, HAT1, SERPINE2, RPS8, AKAP19, CBX1, EIF3E, LRRC8B, ATAD1, PLA2G12A, SLC30A4, STARD3NL, MOS, POLR1A, B3GNT4, DDHD1, PPP1R12A, NUS1, ADAM17, GLRB, CPEB3, C10orf143, CPA1,
CIT, CDK2AP2, BCL7C, ELOVL5, DCP1A, ATAD5, CITED2, XPC, GINM1, ZBTB22, SLC44A1, NFRKB, OAZ1, IL1RAP, EDRF1, SYNE2, ICMT, MED8, BOD1, MPHOSPH8, RGS17, NSUN6, ADPGK, AFAP1L2, TSPAN9,
ANKH, GMCL1, EIF2AK1, DYNC2I1, GAPDH, MAP3K4, MAP4K5, TMEM59, HOOK2, FZR1, SLC24A3, RLN3, VKORC1L1, KTN1, PRPF40B, TMEM42, PROCA1, PRRC2C, KLHL2, CLN3, PBRM1, TCEA3, TRPC4, SMAGP, MAP2K2,
UGGT2, CCDC179, HSP90AA1, TOM1L2, USP29, HMG20B, KCNH1, ATP8A1, ATG16L1, PHF3, DLG5, EDEM3, SH3BGRL2, SLC18A2, TRIM59, TLK2, FBXL17, YES1, HEATR5A, ALG10, TMEM38B, PSME4, LIG1, STK38, PHACTR4,
RAD51AP1, PTTG1IP, RRM2B, GAPVD1, PLPP1, SMC6, SNRNP200, NOL4L, MGAT4B, SCAMP2, ADAM10, SRP19, ERICH1, YTHDC1, RALBP1, BTBD1, CEP95, NCAPD3, CDK13, DEGS1, MRPL32, SLC12A9, SNX25, PPA2, LIN37,
LRP11, EIF4E3, PSMB3, SORBS1, MRPL14, OLFM1, MCM4, SLC25A32, TMEM218, PIK3C2A, CWC27, PRPF40A, FHOD3, RPLP2, POGLUT2, CEP192, SRPK1, EPG5, SLC7A11, ARRDC2, ABHD11, RNFT1, RPE, SFPQ, GZF1,
DDX24, CD164, SYVN1, KDELR2, HYOU1, CENATAC, DGAT2, GINS4, TPCN2, BLVRA, CDYL, CCDC34, TMCC3, REPS1, SH3GLB1, SLC25A17, DNAJC3, LYSMD4, GNL2, SPINT2, PAM16, EZH2, MFSD1, CHMP2B, NAA16,
SNX18, BDKRB1, SCFD1, ANP32B, HMGB1, SIRAL2, CALM1, N4BP2, LRP6, ATL3, SEC11A, INS, ADAM9, PTPRF, NECTIN3, CTNNB1, KMT2E, LRIF1, DNAAF9, SCAP, GRM2, PRPF6, ESCO2, TMED5, MPP2,
SLC43A1, BIN2, RSPRY1, VMA21, FSTL1, DAXX, CD164L2, ZNF830, TMEM9B, HDAC3, TAF10, MAPK8, HSP90AB1, AAAS, ERGIC2, CHORDC1, USP15, FBXO5, ZC3H13, STT3A, SMOC2, PSMA1, TMEM33, TPM1, IFT81,
FIGNL1, C2CD5, ADCY9, GPATCH4, RTRAF, NFKBIZ, HSP90B1, SPRTN, TBCCD1, EXOSC7, CSNK2A2, NAE1, RAB14, BST2, NKAP, MASTL, EDC4, PSAP, PPIG, MYH1, MMGT1, DORIP1, FAM13C, GCC2, CLINT1,
LRP1, SMC3, IFT38, RHEB, PRKAB2, PDCD2L, TRAF7, ERO1B, LSM1, MMD, CDH2, SSB, PCDH9, MFAP2, BTBD10, MPG, RAD50, RNF114, TEX9, DTYMK, BBX, ATP6V0A2, TMEM39B, PCIF1, GORASP2,
RHOT1, UNC5A, LPGAT1, CENPV, TEX2, PELP1, SLC23A2, UBQLN1, TMEM181, UTP20, EFCAB12, ARAP2, HAUS4, ZCCHC17, C10orf88, JCAD, KCNMB2, NFYA, SALL4, DNAAF5, PSMA4, USP33, CDC27, HACD1, MSN,
TRIM36, DNAJC10, ZNRF2, PRPF8, TBC1D1, CPNE3, CPAP, RCE1, DUSP23, ABL1, TUSC1, CHD9, TBC1D32, PCBP2, TSN, SUSD3, RANBP2, LRRTM2, PALM2AKAP2, RNF227, SF3B1, SRRM2, LLGL2, NSMCE4A, SNRPA1,
STK36, ABHD14A, TOLLIP, TM2D3, G3BP2, PHF13, ACP6, CENPH, ARID2, DBI, SEC13, GAA, SDF2L1, ADGRB3, FPGT, FOXRED2, ARL6IP1, PPIB, SARAF, DNAJA4, ASDURF, NAA25, SMIM11, PDS5B, SPAST,
CCNL1, RABGAP1L, POLR2D, HACD4, PRIM2, TM7SF3, NGLY1, THOC2, ITPR2, ORC1, CWC25, DAZL, MN1, MYO9A, DIPK2A, DCAF5, ADD1, TAF13, NFYB, PLEKHJ1, TAX1BP1, RDX, OMA1, TOP1, TXNRD1,
SLC25A31, KIAA0586, ESRP1, SRD5A3, SEL1L, GNB4, NKAPD1, LAPTM4B, COPS3, TPR, MFHAS1, SLC41A2, RNMT, WASHC4, GLOD4, SUGT1, USP19, ATP1A1, ARFIP1, IL18R1, WDR75, CUL1, CNGA1, R3HCC1L, CMAS,
SLC35B1, SCG2, MACO1, TMEM50A, NUP35, ZDHHC13, FAM124A, SIVA1, STRIP1, GTF2H5, CFDP1, SMC4, USP30, ZDHHC24, EBPL, AFDN, CAMTA1, SSR3, MTUS2, VGLL4, RBM28, COG3, SCLT1, TTC39C, MDH1,
AMPH, LRR1, FA2H, FBXO21, KLHDC2, CAPN7, PPM1B, SLC7A6OS, TERB1, N4BP1, LLGL1, MPC1, VAMP3, PITHD1, COQ5, TXNDC11, RMDN1, PSMD7, ARHGEF39, PRKAB1, KLHL30, RASSF5, TCOF1, YIPF5, FYN,
DCBLD2, CYB561A3, UBAC2, HSPB1, MSRB3, DHX36, TAF2, ING1, ABHD16A, STK35, GNAI2, UBXN4, SLC35G2, VTI1A, DIPK1B, ARPC2, ASAP2, SLAMF7, PTPRB, CYP7B1, KIF3A, MTARC2, TRDMT1, ESYT2, LPL,
TNKS2, SF3B2, RPP38, LMAN1, BRCA1, TBC1D23, USP14, ELAPOR2, CCNYL1, NAV3, LZTFL1, SFT2D1, GALNT9, LYST, PPP2R1A, CYP19A1, BTG1, PDHA2, RWDD1, MIER2, RCOR3, FNBP1L, LRCH3, PRKACB, CMPK2,
UNC5C, TBC1D2B, STOML2, CYB5R3, ZNF692, MTSS1, PRICKLE1, SERINC3, DDX55, ASCC3, DIAPH1, RNF139, DAG1, MED11, PABIR1, GCN1, RCN2, DBF4, AGO3, CD48, PGAP1, MTERF3, SPIRE1, ATG14, ITGAM,
CLK1, CEP164, SETD1A, RBM25, OTOGL, KDM6A, NSRP1, ATRX, ARL6IP5, RPUSD4, DTWD1, SEPSECS, IFT20, HECTD2, CNOT12, FRA10AC1, PPIL4, COMMD2, PHC3, RNF130, MIS18BP1, YAF2, SPOCK3, TMEM185A, RBM17,
ZFYVE16, TSC22D1, VPS35, WDHD1, OXCT1, LRRFIP1, TADA2A, U2AF1, AKT1, MED27, PARD3, TSLIG3B, TSC22D2, ALG2, ATF6, GOLM1, KCTD5, MRPL18, DNAJC21, TAF8, NUP98, RBM12B, ZDHHC20, VWA2, NDUFB8,
PDE8A, ZSWIM3, ACP1, BLCAP, ANXA2, HSBP1, RFC1, DCLK2, RPRD2, REST, MGAT4A, NCSTN, ATXN2L, SUMO2, SNCA, GPM6A, KCNQ1, ATP13A3, APH1B, EXT2, LSM14B, WDR90, CDKL1, PIK3R1, B3GALNT2,
DNAJA1, ARL8B, CGAS, SCAF11, STEAP2, FANCD2, DEPDC7, RNF17, FAM217B, USP16, ARID4A, ABCB5, SLC35A2, KMT2B, TM9SF2, CEP295, ANAPC1, GNAI3, ASF1A, FAM3C, CERS5, SMARCA5, TAF7, TRPC1, CCDC66,
GTF2A1, PLXNA2, PIGP, UEVLD, PRG4, DCAF17, EIF2S2, CDH20, TUBB3, NDFIP1, BMPR1B, GTPBP4, NDUFA10, KGD4, CD55, HIF1A, ATP6AP2, HSD17B12, SLC44A2, ZCCHC2, ZC3H8, SLC30A5, TAFAZZIN, UBE3A, GPATCH11,
ISCU, FOXN3, HNRNPK, SLC35A1, FSTL4, PDP1, CEP78, SETD2, UBR4, KIN, SPTBN1, MTF2, CENPC, RPL17, GPS2, MVP, TMEM171, JAK1, HECTD1, SEC23A, SLC33A1, GPR108, H2AC1, GOLGB1, CLK2,
MED10, GULP1, WDFY3, AMFR, UBR1, LARP4, GLT8D1, NSMCE3, TTC6, LYAR, PLXNC1, WBP4, JAG1, SLMAP, C1GALT1C1, SON, DNAJC19, TALDO1, CNPPD1, TBC1D8, SMC2, ACTN4, LGR6, CLSPN, TGFB2,
MRPS5, TRIM11, RIPPLY3, CKAP2, MYOC, CDC26, NSUN5, ZDHHC8, DCLRE1A, ST7, CTBS, MCMBP, ATL1, UFSP2, SBK3, CLPTM1L, GATA4, GXYLT1, ZNF277, RSRC1, TXLNG, SYPL1, NBDY, HMGXB4, CFAP97,
NRG3, HORMAD1, DOCK7, ZAR1, RPAP3, ATP2B1, KNOP1, MTDH, PPP6R1, U2SURP, LCA5, HSPA4L, HACD2, SLC12A2, FBXO10, USP28, PTP4A2, CELF2, FLNB, LRRC17, H1-8, CCNL2, ARID1A, MRPL47, NDFIP2,
TARS1, SMAD3, MNAT1, CGNL1, XRN2, SLC31A2, PECAM1, SYT1, OBI1, SGO2, CENPF, GDF9, MS4A2, EXOSC8, KIF5B, RACK1, NFKBIA, NUDT12, MDM4, CDK5RAP2, ANAPC4, NDUFA13, WDR36, STRN, KIDINS220,
ZSWIM1, PA2G4, TMEM128, MZT1, RAD51B, ABHD13, MARCHF6, MARCHF8, PSMA7, PRKAR1A, PDE3A, EXOC4, CCDC69, LRP1B, PRDM4, EHMT1, TMEM87B, SENP6, ZNF639, ABCF1, MSMO1, LPIN2, SINHCAF, EIF2B1, ATXN2,
SHPRH, ORMDL1, KDM1A, HSDL2, QSER1, PDIA6, TMED7, EDEM1, DKC1, CIB1, SLC4A7, CCDC59, RAC3, ZRSR2, DACH2, KATNA1, STK25, RBM15B, COX14, FIBP, GUCY2D, LSM5, NMD3, GPR137C, DNA2,
MED19, CD320, SUCO, SBK1, PNKD, CCDC112, RRAGC, STARD13, PHF14, ORC5, CDC50B, RAB3GAP2, POR, RIC1, HPS5, PDHX, CRNKL1, P4HB, TAOK3, DNAL4, C12orf56, CCDC191, RXYLT1, NINJ1, WDR33,
AP3M2, CCDC18, AKAP9, FAM135A, CAMSAP1, TMEM107, NOL8, YIPF4, UNC50, EGLN1, PAK1IP1, MARCHF7, GLCCI1, PFDN4, PLEKHM3, LRATD2, APIP, CRB3, METTL16, SFR1, ACBD3, AURKC, ARHGAP28, ETS2, CUL4A,
RETREG3, MEST, LUC7L3, SYNPR, EXT1, LPCAT1, MPDZ, EIF5B, RMDN3, CEP44, EXOSC3, TOX3, NPTN, SMU1, PDE3B, AGPAT5, PKD2L2, GPCPD1, DDI2, SLC39A10, ZNFX1, LAMTOR3, WRNIP1, ABCB1, FAU,
C5orf63, CRKL, GLE1, PTGFRN, APLP2, SARNP, ZBTB35, UPF1, B3GALNT1, TICRR, CCDC117, TMEM209, CRYL1, ALAS1, ROCK1, PPTC7, LAMA2, CPOX, SS18, NAT14, MBOAT7, GPR155, BRCA2, SH3BP2, SUB1,
CDC42BPA, USP51, HAUS3, LEPROT, SLC6A15, CNBP, NPM2, CSNK1G2, TSGA10IP, RALA, SART3, DICER1, TMED2, USO1, MLEC, ATP11C, C2orf80, BOLA3, PREX2, PHF6, SLC67A2, ABL2, TOB2, PRDM16, HSCB,
YPEL5, EIF2A, ETFA, BZW2, DAPK2, CUL3, CASP8AP2, ATF6B, REXO2, SREBF2, SMG8, KBTBD3, FBXW7, CCDC47, MRPS15, POLR1F, BIRC2, HEATR6, BUB1B, TNKS, NRBF2, DAB2IP, BSCL2, PIGU, CEBPZ,
ORC6, MYO1B, UAP1, ADTRP, FASTKD3, NOP14, TSHZ1, PIGF, TMEM68, MRPL34, TMEM243, TMEM35B, TRIM28, NUCLEOLIN, HMGCR, NEMF, VTA1, TXNIP, C1orf35, PAPOLA, BTBD8, KCNN2, RSRC2, EAPP, RRP1B,
CDCA8, FOXO1, BAZ1B, PLIN3, CD300C, TRIM33, EBAG9, TONSL, SWT1, RAD51AP2, SMAD4, CMTM6, REV1, GLI3, LSM11, UTP3, RYK, IQGAP3, NIT2, ODAD2, EFCAB14, USP7, CANX, CIRSR, ITGA6,
NKIRAS1, MIA3, LAMB1, SLC3A2, UPF3B, NDC1, CRLS1, TMEM47, HERPUD2, TAPT1, TP53INP1, METTL1, FMR1NB, ATP1B3, RCAN1, CCSER1, SLX4IP, UBN1, SLC6A4, PPP1R3D, DPYSL3, UBE2R2, MRPS28, RUMY1, JARID2,
ZNF236, LMNB2, CKAP5, BCAP31, DOP1B, SEM1, HTRA2, EPS8, EDEM2, RUBCN, HMGB2, ARHGAP12, CCDC28A, GLG1, ZNF704, PHTF2, UPF2, UBA6, SEPTIN7, STK38L, NRN1L, PIGX, A4GNT, SEC23IP, CENPE,
EIF3A, TMED9, TPRA1, RNF19A, ANKRD12, RNF170, MSH4, TMEM245, TUSC3, TYW5, ICE1, ITPRID2, RAC1, DCTN3, SUN1, DPYSL5, BMPR2, C1QTNF12, XRCC1, KDM1B, ERP29, CECR2, MEIS2, ALG13, DSTYK,
IPO8, LARP7, NCEH1, SLCO4C1, EXOSC1, PPARGC1B, PRC1, SYCP2, STBD1, NOCT, ZNF449, TAF4, BPGM, PTOV1, TMEM150A, TOPAZ1, NDC80, LMAN2, ESPL1, DNTTIP2, ATP6V1H, LBR, UBE2H, ATP5F1C, OOSP1,
SNX16, MIA2, ZNF48, UBQLN2

Decreased expression (532):
TOMM40, STRADA, PSEN1, DYNLRB1, TAF12, CHCHD2, RPL7L1, PHACTR1, LRRC59, RXRG, LRRC74B, MIEF1, PPP1R1B, DLST, CREB3L3, PDE6D, TMEM106C, CLEC12A, KANK4, ZNRF1, ATP6V0C, PROC, RHOBTB2, ATP6V1E1, KPNA1,
STMN1, MFF, FAM187B, ANO7, RASSF4, VDAC3, PIGC, MFSD2A, GPD1L, CHAF1B, SNX3, SVOPL, MAP2K6, DAO, CORO2B, CAPZA1, PRR5, H3-3A, ATP6V1G1, CRIPT, SLC6A13, CTXN2, STX12, COPS4, TUBA1A,
L1TD1, RRAS2, EFHC1, RSKR, ANKRD39, LPCAT4, SLC30A3, EIF4E, TUBB, MYOCD, C3orf38, ADA, ARHGDIA, PRUNE1, MRTO4, OSBPL2, ABCD2, TMEM254, PITPNA, LYRM9, HMGN1, NR1D1, TMEM38A, RPH3AL, TNFAIP6,
BNIP1, QRICH1, FTSJ1, ADCY7, KIF18B, OSER1, KLHDC3, SHROOM3, TMEM231, ATXN10, ELOVL4, SH2D2A, LRRTM4, CFL1, SBSN, RNF181, ALOX12, TMEM25, MPZL1, FGF18, PLEKHF1, ALDH1A2, GBX2, MBD6, FAM186B,
ADGRE5, VGLL1, VRK1, UBL7, SLC26A8, RNF5, PLA2G4F, SOWAHC, NOSIP, CRCP, SZRD1, TSEN54, EIF2D, EFCAB6, TSPAN15, ALKBH4, GFRA4, GRIN1, SGTA, TMEM147, ETS1, AADACL3, UCK2, ARHGEF18, IQCH,
PARN, RDH11, EEF1D, TBXT, COLEC11, NT5M, TSHZ3, ATF3, RPUSD2, FXYD6, PTPN14, MIPEP, EIF1AD, RNH1, DERL3, C16orf96, CHRNA5, C16orf86, ANKS3, PEX5L, VCF2, P2RX7, UBXN8, FLAD1, GATD3,
ZNF239, HROB, EIF2S3, VPS9D1, ERO1A, GLIS1, ENHO, GABARAP, ADGRL4, EME2, IL36R, CETN2, IER5, PARL, PYURF, PFN4, KLHDC10, SLC10A1, AVPR1A, PIP5KL1, PRDX3, CADPS, KRT18, FCGBP, ABHD12,
SLC10A3, PEBP1, BRMS1, NET1, SRM, FHIT, ALDOA, PSMF1, PKN1, G6PD, CFL2, TIMM17A, CLYBL, NABP2, MEA1, MXRA8, PRKCG, SOCS3, MED28, CA4, LHPP, KPNA2, CFAP46, BCAT1, SPRY4,
STXBP6, CA2, NFAM1, RRN3, CLIC1, CHTOP, BLOC1S2, MAEL, KDM4C, OTUB1, CPSF4L, GEMIN7, EIF4E1B, TMEM151B, MFAP4, STPG1, TECR, RSL24D1, CAPZB, UBALD1, ATF7, FDXACB1, MAX, RBM44, CFAP300,
AVEN, GABRE, MGLL, GALM, PDLIM2, LSM10, ZWINT, URGCP, LTBP3, IL10RB, GGT1, YBX2, ATP1A3, YWHAQ, TCP11L1, GOT1L1, TMUB2, RAB38, NR1H3, ASB8, LONRF3, PDGFRA, DRG2, FAM171A2, RMND1,
ARSG, CHRDL2, TMEM91, EGFR, PCDH7, TGFB3, BCL2L1, DEFB129, PAIP2, SF3B3, NDRG4, IFT46, DET1, VAMP8, C5orf52, STX5, UNC13A, RIMS3, LHCGR, PLET1, FMNL3, SUMO3, SLC6A5, MRPL17, CNNM2,
KLK14, VPS4A, LAMTOR1, MAPDA, CLTB, SOCS2, SIPA1, IQCF5, JPT1, CNIH1, KREMEN1, NOP16, ZFAND3, PABPC1L, ISCA1, TPI1, SLC30A7, GADD45G, PWWP3B, TUBB2A, RBM7, RRAS, HMOX1, HTRA1, CALM2,
C9orf85, MAPK3, CZIB, CD37, SPP1, THAP7, NONO, SLC6A16, TNFSF11, IFT80, CKB, MOK, CA9, RAB11B, DPPA4, CPXM2, MAN2A2, EEF1A1, KCNE1, AP2M1, GNA14, CAST, FRMD4B, GUCA1B, BFSP1,
SH3BGRL3, THAP11, PARP11, CDK17, VANGL1, CAMKMT, TRIM47, APEX1, FAM168B, BTBD19, SPRY1, EEF1E1, RAVER2, WNT16, DNAJC14, SAMD10, SEC22A, ABRACL, TMEM11, RTBDN, CD7, DEPDC5, COXFA4L2, FUCA2, CTSE,
RPS27A, ZNF831, HSD17B10, STAT4, HTR5A, PRR13, ZNF414, KLHL31, GABPA, EPM2A, MSANTD5, FAM53C, MEAF6, EGFLAM, UPK1A, LRRC41, DYM, CDK20, TMEM120A, UBE2A, SEC61G, BIRC5, JMJD8, DCTN5, CBR3,
SPZ1, SLURP2, AMDHD2, PEX11B, GPR75, SYNDIG1, MIS18A, MSMB, RBMS2, ANAPC15, PAX9, TNFRSF17, FAAP24, IDUA, PROX1, NOL12, ARSB, ADPRS, STARD9, LYPD3, GABRA1, RALGDS, HENMT1, EEF1AKMT1, SH3GL1,
CCDC60, GRPEL1, RBBP9, CCDC97, DNAJC18, TFAP2E, RAB5IF, FOXJ3, ELOF1, ZNF281, GINS2, MMP23B, TMEM164, KYAT3, SSMEM1, HEXD, PTPN12, HSD3B1, FCF1, HAGH, MROH8, PGCKA1, MX1, ADAM7, FAM219A,
CCDC12, DUSP10, MRPS7, YWHAH, NOTUM, RAB7A, LSM6, RAB4B, S100PBP, M6PR, CCM2L, LMBR1L, FAM110A, DAGLB, KCTD11, FAM89B, CYB5A, OTUB2, MEPCE, ZNF579, POLR3H, SCAMP1, COPZ1, POLR3C, NCK2,
SS18L1, SNF8, ZNF791, MTMR1, ARNT, ILDR1, PGPEP1, HOGA1, DYNC1I2, KCNJ5, DYTN, DYNLL1, TNR, VTI1B, DEUP1, IL2RA, MTFR1L, SLC7A8, TBC1D7, BUD31, KDM4B, TLCD1, GPATCH3, PROS1, OPRK1,
PRADC1, GALK2, TRIM71, GOT2, ZBTB47, TMED1, IRAK4, NRG4, GET3, TOR3A, NDNF, ADRB3, TMEFF1, LRTM3, NUBP2, DEDD, RAB3B, OST4, NPL, MRPL48, SMIM7, CCDC134, PAK1, DCST1, RBPMS2,
USP18, UBIAD1, C18orf32, LYPLA2, TMEM108, KCNN3, ABCA13, GLRX5, RNF122, RNASE6, PGM1, DNMT3L, NEDD8, GPR137B, MANF, UBE2F, KIF17, CBX7, KBTBD11, REM2, TMEM185B, VAT1L, RIGI, KCNK2, PIK3CD,
VEZF1, MLLT1, NSUN4, DLX2, SLC35D4, LHX8, PITPNM1

Study: GSE149264, GSE149267
Link: https://rummageo.com/term-search?q=GSE149264,GSE149267
